Gene list: UBE2F
Species: Homo sapiens
Database: Harmonizome dataset LINCS L1000 CMAP CRISPR Knockout Consensus Signatures
Description: ubiquitin-conjugating enzyme E2F (putative).  (NCBI Entrez Gene Database, 140739)
Link: https://ncbi.nlm.nih.gov/gene/140739
Set type: gene perturbation
Association: gene-gene associations by differential expression of gene A following perturbation of gene B
Measurement: gene expression by L1000 assay

Increased expression (248):
S100A9, S100A8, CXCL9, TOX3, AMIGO2, CXCL10, DNMT3A, RIN2, GNG11, PTK2, CITED2, CXCL11, CXCL13, COL4A5, NVL, PMP22, CCL19, GZMA, SEMA3C, CLGN, CEACAM6, S100P, ARHGEF12, PHACTR2, CTNND1,
FBLN1, IDO1, FBN1, LIMCH1, DEGS1, LOXL2, PLXNB2, ABCG1, BASP1, ACKR3, GZMK, IL18, WSB1, H1-2, CLEC7A, DSE, MS4A6A, PTGER4, MIR22HG, GBP1, LAMA5, MMP9, MEIS2, RHOB, FGL2,
TUFT1, PRKAR2B, RPS6KA5, CD40, DMXL2, HOPX, DNAJA3, BIRC3, GEM, NELL1, MLPH, RAB9A, CRISP3, JUP, CCR7, IL7R, TPM4, ADGRF5, ATF3, JAG1, IL2RB, BTBD3, RNASE1, DYNLL1, SLC25A14,
CST7, PLBD1, ADAMDEC1, CST6, SLCO4A1, TIMP3, MORC4, ADARB1, DPM3, PDE10A, CD86, TNFAIP2, NBPF10, STK39, PKD2, SEC23A, MITF, NFE2L3, TFRC, MAF, ANXA4, IL1RN, TBC1D9, PLN, FAM13A,
XCL1, GPNMB, GLS, ABCC3, BIK, GULP1, EIF2AK3, MON2, PHLDA2, EPB41L4B, CD46, P2RY13, CD163, MS4A4A, COL15A1, TSPAN13, CDCP1, DOCK9, ZNF12, EFEMP1, RCAN2, SH3BGRL, GCH1, LAMB1, ADAM9,
PRDX2, RBPMS, CLC, PLEK, DST, FNBP1L, NXN, GREM1, SNAP29, CCL8, FUCA1, NUAK1, NMU, ST18, TBC1D8, SLC38A1, SLC25A6, ALDH3A2, PLXNC1, REG1A, RNF6, TPSAB1, QSOX1, SOCS1, DCT,
C1QA, SIDT2, SELENBP1, CDA, PLAU, CD14, CREB1, RBL2, CALD1, MNDA, CHIC2, CYBB, MPRIP, CCNL2, QKI, FCGR2B, TNS3, TGFBI, LGR4, DLG1, ELF4, ZFP36L1, ACTN4, GUSBP3, BSG,
PLXNA1, PFDN4, PTPRM, AIM2, PUDP, HOXB6, PLVAP, S100A12, TSC22D2, ZNF117, ODC1, ITK, TBL1X, AKAP9, IGSF6, CTSH, F2R, PRF1, KDM6A, CAV1, TIMM8B, ABCC4, HAUS3, AMOTL2, SNX11,
LPAR1, EPS8, GDF15, RACGAP1, CUX1, KCNS3, KAT2B, ACO1, NDUFA6, RIOX2, NPL, FCGR2A, SMPDL3A, HSPA6, ZNF91, TM7SF2, ZNF593, MMD, LYST, FAM8A1, CD99, TNFSF4, AKR7A2, CRIM1, SMC1A,
CDC34, ITPR3, MAFB, CFD, TSPAN15, P4HA1, GPRC5A, CSF2RB, SLC12A2, MAGEA3, CAMP, FTH1, AXL, PDZD8, LTBP1, WASL, SLC4A7, GALC, FBXO28, RNF19B, CTSK, RAD23B, FPR1

Decreased expression (250):
SIRT3, GABRP, PUF60, GLOD4, FABP7, OXTR, USP7, KRT5, RBM34, GAPDH, A2M, CCN2, TM9SF3, BEX1, MT1E, NTRK2, AGT, MT1X, EIF1AY, NES, IFITM2, CHI3L2, F3, KRT14, DIRAS3,
IFITM1, ZFP36L2, SLC4A4, MAOB, DDX11, PTN, MSLN, NCAN, ANXA1, IL17RB, LGALS3, IMPDH2, BHLHE41, PTPRZ1, SRPX, CX3CL1, PMP2, PDCD4, CRYBG1, CES1, BBOX1, ABAT, SNCA, ALDH1A1, CHPT1,
PLSCR1, CDH1, STEAP1, UGT2B28, PITX3, LTF, TIMM22, ID4, EEF1D, NEFM, SCRG1, MIA, SEMA5A, MT1H, SPON1, ASCL1, SYNM, DOK5, ASRGL1, PRKCA, MAP2K6, CDH2, TRIM22, TMEM100, RUBCNL,
ABCG2, CRABP2, PADI2, CRABP1, MT1HL1, PTDSS1, BAALC, KRT23, SCGB1A1, CNOT4, TUBB2B, HEY1, ABLIM1, LAPTM5, MYBPC1, TM4SF1, SERPINA3, HEY2, CFI, RPRD1A, SMAD2, MT1F, KCNJ16, LGALS4, SEZ6L2,
PTPRN2, OXA1L, NME4, ABCB1, ISG20, TSPAN3, CIAO3, ARID4A, SCN3A, CH25H, NRIP3, AQP4, KDM5D, MSMB, LGALS13, CSPG5, MMP7, AGPS, TRAF3IP2, TRIP13, HAPLN1, AZIN1, GPM6B, MGP, MSX1,
ARL6IP1, PDE4B, FBLN5, RGCC, UCHL1, SLC2A3, WFDC2, TIMP4, SERPINA1, MT1G, IGFBP6, TMEM176A, FAM107A, POLG2, CRYAB, PCDH9, FGF9, SFTPA2, EIF3F, PARN, TMEM255A, ELOVL2, PCSK1, GGPS1, CYP1B1,
GAP43, NUP93, CLEC11A, EDN3, ACAT2, SCGB2A1, ZC3H4, AQP1, LCP1, ARMCX2, NOLC1, ALCAM, EDEM2, POSTN, SOX10, EIF5B, KBTBD11, DSG3, SNAP25, SV2A, GRIA1, SLC47A1, GSTP1, CXCL14, LGALS3BP,
IGSF1, YWHAZ, RGS10, GPM6A, DNTT, GNAS, SLIT1, IFI16, RUVBL1, ATP5F1A, MATN2, H1-10, NTS, WIF1, SGCG, NOL3, KRT15, TAF10, ATP6V1H, DTNA, OLFM1, IGFBP2, ZDHHC6, TCTN2, GSAP,
TRIM9, SLC67A1, ARL3, MEN1, CUEDC2, SORBS3, NPM3, SYBU, BRINP3, EIF4EBP1, TSPAN7, PCLO, CRYM, NLGN1, XPO7, INHBA, UQCRC2, KLK5, CDO1, COMMD9, FAR2, XYLT1, EIF5A, CEACAM1, NDRG4,
CYBA, KRT6B, ALDH5A1, NALF1, AKR1B10, CTR9, DYNLRB1, OPRPN, DDX3Y, PBX3, KIF5C, NUCKS1, MME, GRIA2, TXNL1, KLHDC8A, GPRC5B, JPT1, CBFB, SF3A2, PAK1, UGT2A3, NARS1, RAG1, NEBL
